STK11 knockdown 96h HA1E
Homo sapiens, Enrichr library L1000 Kinase and GPCR Perturbations

Set type: genes differentially expressed after knockdown, knockout, mutation or overexpression of the named gene
Resource: https://clue.io/

Up-regulated or higher (300):
ABCD4, ABHD8, ACOX1, ACSBG1, ADAM18, ADARB2, ADRB1, AGAP1, AGFG2, AGL, AGR2, AGRP, AHCYL2, AKAP5, APBB2, APC2, ASB1, ASIC2, ASIC3, ASTN1, ATG13, ATG4B, ATP4A, AVPR1B, B4GALT6,
BBS10, BBS9, BCL2L10, BMP8A, BRINP2, BTG4, C22orf31, CACNG1, CADM4, CALM1, CAPN10, CCDC33, CCN2, CCT8L2, CEACAM21, CFAP70, CFAP74, CHAT, CHIA, CHRNE, CLSTN3, CMKLR2, CNNM2, COQ8A, COX10,
CPSF1, CREBZF, CRKL, CROCC, CRYBA1, CSNK2A2, CTAGE11P, CYB561, DDX25, DENND3, DNM2, DRC11, DRC3, DYRK1B, E2F2, EDEM1, EDN3, EFCAB6, EIF5, ELK4, ELL, EML2, ENTPD7, EPCIP, EPHA5,
ESS2, EXTL1, FAF2, FAM106A, FAM120C, FAM163A, FAM182B, FBXO40, FER1L4, FKBP8, FOXD2, FOXE3, GABRA4, GALNS, GAN, GDPD2, GFRA2, GLP2R, GPR137, GPR4, GRIA1, GRK1, GTF3C1, GUCY2D, H2AX,
HAP1, HCG4, HDLBP, HIPK3, HRK, HS2ST1, HS3ST3B1, HSF1, HYDIN, IFT27, IGF2R, IGHV5-78, ING2, INPP4A, IST1, ITGB4, JAK3, KATNIP, KAZN, KCNIP1, KCNJ10, KDM4A, KIAA0087, KIR3DX1, KLHL22,
KRTAP5-9, LAMA3, LCAT, LENEP, LIM2, LIMK2, LOC100129648, LOC100130331, LOC257152, LOC284244, LPAL2, LPCAT4, LRRC23, LRRC36, LRRC37BP1, LUZP2, LY6G6E, LYZL6, LZTR1, MAP1LC3B, MAP7, MAPK11, MAPKBP1, MBD1, MCF2,
MDM2, MED20, MGC2752, MIER2, MINDY2, MRM1, MTMR10, MTNR1B, MVB12B, MYBBP1A, MYO15A, NDUFA10, NEIL1, NEUROG3, NIPAL3, NKX3-2, NTSR2, NXPH4, OMG, OR12D2, OR2H1, OR7C1, OSBPL7, P2RX2, P2RX6,
P2RY4, P4HA2, PACC1, PACRG, PACS1, PBXIP1, PCNX2, PDE11A, PEG10, PEX16, PFKFB2, PIAS2, PIDD1, PIK3C3, PLA2G10, PLAAT2, PLCE1, PLXNA2, PMS2P4, POFUT2, POLR2C, PPARA, PPP1R37, PPP2R5B, PPP4R2,
PRAMEF12, PRDM16, PRDM9, PRKAA2, PRO2012, PRPSAP2, PRR14L, PRRG2, PRSS53, PSG11, PTGDR, PTPRS, PTPRU, QPCTL, RAB11B, RAB35, RABEP2, RAPGEF2, RBM12B-AS1, RDH8, REEP2, RFX1, RNF8, ROS1, RPL13,
RPL18, RPL3L, RPS28, SAXO6, SBF1, SCRN3, SEC14L3, SEC14L4, SEMA4G, SGSM3, SH2D3A, SH2D3C, SLC25A23, SLC29A3, SLC30A4, SLC39A9, SLC4A5, SLC6A2, SLC7A4, SNAP91, SNTB2, SOX15, SPACA9, SPG7, SPR,
SRSF5, ST20, STK25, STXBP5L, SUPT7L, SYK, SYT5, TBC1D22B, TBC1D29P, TBC1D8B, TBX10, TBX19, TEX261, TEX41, THRA, TIAL1, TIMM50, TMEM238L, TMEM59L, TMLHE, TNNT2, TNS4, TP53AIP1, TPSG1, TRIM46,
TRIM48, TSC22D3, TTC13, TTLL1, TTTY2, TUSC2, ULK4, UPK2, URB1, USP2, USP46, USP49, USP6NL, VGLL1, VPREB1, WNT1, WRAP53, YIF1B, ZC4H2, ZFHX3, ZIC4, ZNF205-AS1, ZNF276, ZNF79, ZZEF1

Down-regulated or lower (300):
NRP1, TSR3, GMEB2, PRIM1, WDR62, RAD54L, LSM5, POLR1E, TPI1, ZNF32, FBXO38, TMEM268, GUCY2F, MRPL58, ZSCAN12, CMA1, LTB4R2, SNX3, FMO6P, SSTR4, ECT2, AVIL, PLK4, KPLCE, NDC80,
ZNF710, HMGN2, TAPBP, CD2BP2, MATN4, MAU2, SKAP1, SLC16A8, PDX1, SUMO4, HNRNPD, EIF4ENIF1, ULBP1, EXOC3, TOE1, HTR1F, FGF6, AKAP10, ATXN3, SMC2, KLHL28, DLEU2, DCTPP1, LZTS1, DUS4L,
GEMIN2, NUP155, PDS5B, E2F1, EIF2B4, HDAC3, SIX5, PRLR, POLG, STAG1, CDCA8, ALX3, INKA2, TOP3A, PSMB1, ORC5, CDC25B, CENPI, F11, KIF22, LOC100506571, C1orf159, EXOG, N4BP2L2-IT2, IGSF9B,
KSR1, GNL3LP1, RPL39, SDF2, TPRKB, DOP1B, SIGLEC9, KLF12, BIRC5, CNTLN, FGF3, SLC8A1, RAB7A, TPSD1, HOXB3, EXOSC8, MSN, KDM8, NKX2-5, PTPN12, TIMELESS, USP33, PGP, HNRNPDL, RPL10,
SHANK2, SUMO2, DDO, POU3F3, NGDN, ATP6V0A2, RBM17, FLJ11710, TAAR5, TRAV8-3, ZNF639, CEP170B, NFRKB, CDC25C, RPS13, GPR15, ALKBH4, ANAPC13, SEC22A, LONRF3, INF2, TRIP11, PTPN6, NSL1, UCP3,
CD8B, BRCA1, PTGER1, CLDN14, DCLRE1B, DIS3, SHMT1, EIF5A2, SMC4, KIF20B, RPS12, IFNA1, PSMC1, PRIM2, CDK13, TTK, LIMK1, EMX1, ADGRB1, AANAT, ARHGEF10L, BUB1, MCM10, SKA1, CD44,
RECQL5, PAIP1, RPL37, UBE2D2, SNX4, STEEP1, DOK2, CHRD, ITGB1BP1, GOLGA1, DPH5, TEDAR, KRT35, WDR59, BLVRA, AUNIP, RPS29, TUBA8, SAP30, ALLC, CEP135, PHC3, TONSL, SLC6A7, ADRA1D,
TRGV5, TADA2A, FAAP24, WIF1, TAF7, BORA, FRMD4A, NRF1, OCLM, TELO2, CACNA1G, ST3GAL2, NCAPG, RAB40C, THTPA, CZIB, SUPT20H, ZNF197, CD28, CD40LG, MRTO4, MRPL3, RBL1, TBX6, RNF5,
DSTYK, ZSCAN2, DOLPP1, POU2F2, PPIA, PLAA, ENTREP3, PKNOX1, HNRNPH3, UTP18, YY2, TLR6, CENPO, SETMAR, CASP8AP2, LIMS3, VSX1, CASR, NME6, NCS1, CDC23, SYNJ2, CCZ1, DCT, ITFG2,
CDKN2A-AS1, RTEL1, HERC3, GPR107, B4GALNT1, PAX3, ASMT, PSMD13, SP2, MYG1, DSN1, IL23A, DNAJB5, NUP188, TRMO, PIN4, PATZ1, CREBBP, REEP5, EXOSC2, STRN, KIF15, BRCA2, NOP14-AS1, THOC5,
PRKAA1, ACSM1, HOXB6, HMGB1, ZNF783, MCPH1, NELFA, NUP54, DDAH1, PSMC3IP, KIF11, NCAPH, DCAF4, CCN1, SLC34A1, OR3A2, VPS13A, SMIM8, GTSE1, HAND2, FOXM1, H2AZ2, ZNF839, RMND5B, CCNE2,
KIF18A, MRPS18C, PCDHA2, NCAPH2, CNBP, HOXC5, ARHGAP11A, ZNF174, COA4, RAD51, EEF1E1, TMSB4Y, DDX28, RBMX, HAUS5, CRYGC, SCCPDH, SSTR1, FKBP15, DNAJB12, CHMP4A, ZNF208, NSFL1C, TRMT13, RPP14
